Organism: Homo sapiens
Source: Enrichr library HDSigDB Human 2021
Set type: gene signatures collected for Huntington's disease research
Resource: https://www.hdinhd.org/

Genes (24):
- OXR1 (oxidation resistance 1)
- PTX3 (pentraxin 3)
- IRX1 (iroquois homeobox 1)
- H2AC12 (H2A clustered histone 12)
- TENM4 (teneurin transmembrane protein 4)
- PCDH11X (protocadherin 11 X-linked)
- H2AC8 (H2A clustered histone 8)
- TMEM53 (transmembrane protein 53)
- CTHRC1 (collagen triple helix repeat containing 1)
- TMEM98 (transmembrane protein 98)
- GJD2 (gap junction protein delta 2)
- OCIAD2 (OCIA domain containing 2)
- STX3 (syntaxin 3)
- PCDH11Y (protocadherin 11 Y-linked)
- FST (follistatin)
- S100A16 (S100 calcium binding protein A16)
- DMRTB1 (DMRT like family B with proline rich C-terminal 1)
- LDB2 (LIM domain binding 2)
- EN2 (engrailed homeobox 2)
- EN1 (engrailed homeobox 1)
- CNPY1 (canopy FGF signaling regulator 1)
- H2AC4 (H2A clustered histone 4)
- IRX2 (iroquois homeobox 2)
- HS3ST4 (heparan sulfate-glucosamine 3-sulfotransferase 4)

Set: Rostral Neuron-Enriched Genes PMID20071532
Study: PMID:20071532
